Organism: Homo sapiens
Source: Enrichr library LINCS L1000 Chem Pert
Set type: genes differentially expressed after treatment with a drug or compound
Resource: https://clue.io/

Up-regulated or higher (28):
AFM, AMT, AMZ2, ANGPT2, AOAH, ARHGAP28, ASPH, ATN1, BATF, CA12, CACYBP, CBFA2T2, CCDC144A, CCNA2, CD33, CLPX, DAG1, DCUN1D4, DENR, DHRS12, DSG2, FN1, GAR1, HSPH1, NAXD,
NOTCH1, PLS1, TNFRSF4

Down-regulated or lower (13):
APOA1, BEX4, HFE, IFT81, ITIH4, KDR, L1CAM, NOS2, NR4A2, OR10J1, PNLIPRP2, PTMA, TCF12

Gene list: CPC008 HT29 6H-tl hras24 brd-k93060291-10.0
